Gene list: CRCGN012_HEPG2_24H:C06
Species: Homo sapiens
Database: Harmonizome dataset Carcinogenome Chemical Perturbation Carcinogenicity Signatures
Description: eugenol 1.24 um perturbation at 24 h in HEPG2 (Carcinogenome)
Set type: small molecule perturbation
Association: gene-small molecule perturbation associations by differential expression of gene following small molecule perturbation
Measurement: gene expression by L1000 assay

Increased expression (47):
- HERC6 (HECT and RLD domain containing E3 ubiquitin protein ligase family member 6)
- E2F2 (E2F transcription factor 2)
- CCL2 (C-C motif chemokine ligand 2)
- MLLT11 (MLLT11 transcription factor 7 cofactor)
- CBR3 (carbonyl reductase 3)
- SOCS2 (suppressor of cytokine signaling 2)
- EAPP (E2F associated phosphoprotein)
- INTS3 (integrator complex subunit 3)
- CCNF (cyclin F)
- RELB (RELB proto-oncogene, NF-kB subunit)
- INPP4B (inositol polyphosphate-4-phosphatase type II B)
- CIAO3 (cytosolic iron-sulfur assembly component 3)
- IFIT1 (interferon induced protein with tetratricopeptide repeats 1)
- TIMM17B (translocase of inner mitochondrial membrane 17B)
- HERC5 (HECT and RLD domain containing E3 ubiquitin protein ligase 5)
- ABCC5 (ATP binding cassette subfamily C member 5)
- PRR15L (proline rich 15 like)
- RSAD2 (radical S-adenosyl methionine domain containing 2)
- VPS28 (VPS28 subunit of ESCRT-I)
- ADGRE5 (adhesion G protein-coupled receptor E5)
- MX1 (MX dynamin like GTPase 1)
- PEX11A (peroxisomal biogenesis factor 11 alpha)
- OAS3 (2'-5'-oligoadenylate synthetase 3)
- OAS1 (2'-5'-oligoadenylate synthetase 1)
- PPARG (peroxisome proliferator activated receptor gamma)
- IFI6 (interferon alpha inducible protein 6)
- TIMP2 (TIMP metallopeptidase inhibitor 2)
- RIGI (RNA sensor RIG-I)
- CSK (C-terminal Src kinase)
- DDX60 (DExD/H-box helicase 60)
- DHDDS (dehydrodolichyl diphosphate synthase subunit)
- ISG15 (ISG15 ubiquitin like modifier)
- UBQLN2 (ubiquilin 2)
- OAS2 (2'-5'-oligoadenylate synthetase 2)
- IFIT3 (interferon induced protein with tetratricopeptide repeats 3)
- CHAC1 (ChaC glutathione specific gamma-glutamylcyclotransferase 1)
- RXYLT1 (ribitol xylosyltransferase 1)
- ADAM10 (ADAM metallopeptidase domain 10)
- PPBP (pro-platelet basic protein)
- CXCL2 (C-X-C motif chemokine ligand 2)
- IFIT5 (interferon induced protein with tetratricopeptide repeats 5)
- HDGFL3 (HDGF like 3)
- SRC (SRC proto-oncogene, non-receptor tyrosine kinase)
- GSTZ1 (glutathione S-transferase zeta 1)
- VPS51 (VPS51 subunit of GARP complex)
- GTPBP2 (GTP binding protein 2)
- MAP7 (microtubule associated protein 7)

Decreased expression (24):
VAT1, IARS2, TARBP1, PCNA, CCNB1, FGFR4, GNA11, CRELD2, CD320, MAP4K4, LDHD, TNS2, CNDP2, ADI1, YME1L1, ISOC1, SLC7A5, GSTM2, CCNB2, NGRN, CASP7, EIF5, HERPUD1, SCAND1
